Organism: Homo sapiens
Source: Harmonizome dataset NIBR DRUG-seq U2OS MoA Box Gene Expression Profiles
Set type: drug perturbation
Association: gene-drug perturbation associations by differential expression of gene following drug perturbation
Measurement: gene expression by RNA-seq

Increased expression (10):
- CCT7 (chaperonin containing TCP1 subunit 7)
- NONO (non-POU domain containing octamer binding)
- DAD1 (defender against cell death 1)
- CISD1 (CDGSH iron sulfur domain 1)
- PLAC8 (placenta associated 8)
- NT5DC2 (5'-nucleotidase domain containing 2)
- RNASEK (ribonuclease K)
- RPS16 (ribosomal protein S16)
- DHRS2 (dehydrogenase/reductase 2)
- TIMP1 (TIMP metallopeptidase inhibitor 1)

Decreased expression (10):
IGFBP5, MAGED1, CXCL14, SMIM29, SMG1, HES6, SALL2, BRD7, TRAPPC6A, E2F7

Set: BF-24-JN36_0.1uM
Dose=0.1uM, 6-[(3~{R})-3-oxidanylpyrrolidin-1-yl]-5-pyrimidin-5-yl-~{N}-[4-(trifluoromethyloxy)phenyl]pyridine-3-carboxamide, Allosteric ABL1 inhibitor targeting ABL1, ABL2 (Novartis, 89907349)
Link: https://pubchem.ncbi.nlm.nih.gov/compound/89907349
